# CPC007 VCAP 6H-ncgc00183387-01-10.0

Organism: Homo sapiens
Source: Enrichr library LINCS L1000 Chem Pert
Set type: genes differentially expressed after treatment with a drug or compound
Resource: https://clue.io/

Up-regulated or higher (27):
- IL12A (interleukin 12A)
- ZWILCH (zwilch kinetochore protein)
- ATP5F1D (ATP synthase F1 subunit delta)
- FRMPD4 (FERM and PDZ domain containing 4)
- TMEM230 (transmembrane protein 230)
- ATP8B2 (ATPase phospholipid transporting 8B2)
- ENPP1 (ectonucleotide pyrophosphatase/phosphodiesterase 1)
- HLA-DRA (major histocompatibility complex, class II, DR alpha)
- CRK (CRK proto-oncogene, adaptor protein)
- CDC14B (cell division cycle 14B)
- KCNK5 (potassium two pore domain channel subfamily K member 5)
- IGHM (immunoglobulin heavy constant mu)
- NUP88 (nucleoporin 88)
- NRIP3 (nuclear receptor interacting protein 3)
- BNIP3 (BCL2 interacting protein 3)
- NR4A3 (nuclear receptor subfamily 4 group A member 3)
- NPAS2 (neuronal PAS domain protein 2)
- HMOX1 (heme oxygenase 1)
- KIF15 (kinesin family member 15)
- GABPB1 (GA binding protein transcription factor subunit beta 1)
- ZWINT (ZW10 interacting kinetochore protein)
- CYCS (cytochrome c, somatic)
- LHX1 (LIM homeobox 1)
- NENF (neudesin neurotrophic factor)
- APMAP (adipocyte plasma membrane associated protein)
- IKBKB (inhibitor of nuclear factor kappa B kinase subunit beta)
- ITPR3 (inositol 1,4,5-trisphosphate receptor type 3)

Down-regulated or lower (18):
- FRZB (frizzled related protein)
- EIF3G (eukaryotic translation initiation factor 3 subunit G)
- CYP2A7 (cytochrome P450 family 2 subfamily A member 7)
- CPSF4 (cleavage and polyadenylation specific factor 4)
- C2 (complement C2)
- PSMA7 (proteasome 20S subunit alpha 7)
- ARID1A (AT-rich interaction domain 1A)
- WDR26 (WD repeat domain 26)
- ATG14 (autophagy related 14)
- CXCR3 (C-X-C motif chemokine receptor 3)
- FOXD2 (forkhead box D2)
- GYPA (glycophorin A (MNS blood group))
- CASP6 (caspase 6)
- PRAF2 (PRA1 domain family member 2)
- GYS1 (glycogen synthase 1)
- SPAG4 (sperm associated antigen 4)
- NPEPL1 (aminopeptidase like 1)
- ADAM28 (ADAM metallopeptidase domain 28)
